Gene list: lovastatin-4978
Species: Homo sapiens
Database: Harmonizome dataset CMAP Signatures of Differentially Expressed Genes for Small Molecules
Set type: small molecule perturbation
Association: gene-small molecule associations by differential expression of gene following small molecule perturbation
Measurement: gene expression by microarray

Increased expression (100):
- AGT (angiotensinogen)
- AP1S1 (adaptor related protein complex 1 subunit sigma 1)
- ARHGEF10 (Rho guanine nucleotide exchange factor 10)
- ARHGEF6 (Rac/Cdc42 guanine nucleotide exchange factor 6)
- ARRB1 (arrestin beta 1)
- ARVCF (ARVCF delta catenin family member)
- ATF3 (activating transcription factor 3)
- BAX (BCL2 associated X, apoptosis regulator)
- BMP4 (bone morphogenetic protein 4)
- C8ORF60
- CABIN1 (calcineurin binding protein 1)
- CARF (calcium responsive transcription factor)
- CASP10 (caspase 10)
- CCNG2 (cyclin G2)
- CD6 (CD6 molecule)
- CDHR2 (cadherin related family member 2)
- CDK13 (cyclin dependent kinase 13)
- CFHR4 (complement factor H related 4)
- CLCN7 (Cl-/H+ antiporter 7)
- CLIC5 (CLIC family member 5)
- CLTA (clathrin light chain A)
- CPN2 (carboxypeptidase N subunit 2)
- CYP2A6 (cytochrome P450 family 2 subfamily A member 6)
- DAB2 (DAB adaptor protein 2)
- DDIT3 (DNA damage inducible transcript 3)
- DUSP4 (dual specificity phosphatase 4)
- EGR1 (early growth response 1)
- EPS15L1 (epidermal growth factor receptor pathway substrate 15 like 1)
- ERC2-IT1 (ERC2 intronic transcript 1)
- FOS (Fos proto-oncogene, AP-1 transcription factor subunit)
- FSCN3 (fascin actin-bundling protein 3)
- FUZ (fuzzy planar cell polarity protein)
- GAMT (guanidinoacetate N-methyltransferase)
- GPER1 (G protein-coupled estrogen receptor 1)
- GSPT1 (G1 to S phase transition 1)
- H3C2 (H3 clustered histone 2)
- H4C6 (H4 clustered histone 6)
- HIRA (histone cell cycle regulator)
- HMGCS1 (3-hydroxy-3-methylglutaryl-CoA synthase 1)
- HMOX1 (heme oxygenase 1)
- HOMER3 (homer scaffold protein 3)
- HSPB6 (heat shock protein family B (small) member 6)
- IL5RA (interleukin 5 receptor subunit alpha)
- INO80D (INO80 complex subunit D)
- IQSEC2 (IQ motif and Sec7 domain ArfGEF 2)
- ITGA3 (integrin subunit alpha 3)
- KCND3 (potassium voltage-gated channel subfamily D member 3)
- KLF2 (KLF transcription factor 2)
- KLF6 (KLF transcription factor 6)
- LAT2 (linker for activation of T cells family member 2)
- LMF2 (lipase maturation factor 2)
- LMNB1 (lamin B1)
- LRRC37A3 (leucine rich repeat containing 37 member A3)
- LRRFIP1 (LRR binding FLII interacting protein 1)
- MAFF (MAF bZIP transcription factor F)
- MAP4 (microtubule associated protein 4)
- MCOLN3 (mucolipin TRP cation channel 3)
- MED16 (mediator complex subunit 16)
- MON2 (MON2 regulator of endosome-to-Golgi trafficking)
- MTHFR (methylenetetrahydrofolate reductase)
- NAA80 (N-alpha-acetyltransferase 80, NatH catalytic subunit)
- NDRG2 (NDRG family member 2)
- NDUFA2 (NADH:ubiquinone oxidoreductase subunit A2)
- NOVA2 (NOVA alternative splicing regulator 2)
- NPM3 (nucleophosmin/nucleoplasmin 3)
- NR2F6 (nuclear receptor subfamily 2 group F member 6)
- NUCB1 (nucleobindin 1)
- PCDH11X (protocadherin 11 X-linked)
- PCDHGA10 (protocadherin gamma subfamily A, 10)
- PCNX1 (pecanex 1)
- PIGC (phosphatidylinositol glycan anchor biosynthesis class C)
- PIP5K1A (phosphatidylinositol-4-phosphate 5-kinase type 1 alpha)
- PLCE1 (phospholipase C epsilon 1)
- PLCG1 (phospholipase C gamma 1)
- PLG (plasminogen)
- PLK3 (polo like kinase 3)
- PPP3R1 (protein phosphatase 3 regulatory subunit B, alpha)
- RAD23B (RAD23 nucleotide excision repair protein B)
- RBM3 (RNA binding motif protein 3)
- RBM5 (RNA binding motif protein 5)
- RPS4Y1 (ribosomal protein S4 Y-linked 1)
- RTEL1 (regulator of telomere elongation helicase 1)
- SAYSD1 (SAYSVFN motif domain containing 1)
- SLC24A3 (solute carrier family 24 member 3)
- SLC34A2 (solute carrier family 34 member 2)
- SLC7A11 (solute carrier family 7 member 11)
- SPINK1 (serine peptidase inhibitor Kazal type 1)
- ST6GAL1 (ST6 beta-galactoside alpha-2,6-sialyltransferase 1)
- TAS2R1 (taste 2 receptor member 1)
- TAT (tyrosine aminotransferase)
- TBC1D19 (TBC1 domain family member 19)
- TENT5C (terminal nucleotidyltransferase 5C)
- TEP1 (telomerase associated protein 1)
- TFF2 (trefoil factor 2)
- TNFSF9 (TNF superfamily member 9)
- TRHDE (thyrotropin releasing hormone degrading enzyme)
- TTC9 (tetratricopeptide repeat domain 9)
- TUBGCP3 (tubulin gamma complex component 3)
- UBE2J1 (ubiquitin conjugating enzyme E2 J1)
- VTCN1 (V-set domain containing T cell activation inhibitor 1)

Decreased expression (99):
- POLL (DNA polymerase lambda)
- HERC6 (HECT and RLD domain containing E3 ubiquitin protein ligase family member 6)
- ZBTB48 (zinc finger and BTB domain containing 48)
- ZNF16 (zinc finger protein 16)
- IFI35 (interferon induced protein 35)
- IER3IP1 (immediate early response 3 interacting protein 1)
- SEMA4A (semaphorin 4A)
- PEX26 (peroxisomal biogenesis factor 26)
- GABRB2 (gamma-aminobutyric acid type A receptor subunit beta2)
- ABCC6 (ATP binding cassette subfamily C member 6)
- DYRK3 (dual specificity tyrosine phosphorylation regulated kinase 3)
- ADCY7 (adenylate cyclase 7)
- ZNF219 (zinc finger protein 219)
- ACSF2 (acyl-CoA synthetase family member 2)
- RAB30 (RAB30, member RAS oncogene family)
- C19orf73 (chromosome 19 open reading frame 73)
- SPINK5 (serine peptidase inhibitor Kazal type 5)
- PLCB3 (phospholipase C beta 3)
- KCTD7 (potassium channel tetramerization domain containing 7)
- SLC9A8 (solute carrier family 9 member A8)
- WFDC2 (WAP four-disulfide core domain 2)
- ROBO3 (roundabout guidance receptor 3)
- DFFB (DNA fragmentation factor subunit beta)
- FGD1 (FYVE, RhoGEF and PH domain containing 1)
- ZNF804A (zinc finger protein 804A)
- TMEM242 (transmembrane protein 242)
- XRCC3 (X-ray repair cross complementing 3)
- USP27X (ubiquitin specific peptidase 27 X-linked)
- FBXL6 (F-box and leucine rich repeat protein 6)
- FBXO22 (F-box protein 22)
- ZNF34 (zinc finger protein 34)
- ZNF282 (zinc finger protein 282)
- HTR1E (5-hydroxytryptamine receptor 1E)
- CA5BP1 (carbonic anhydrase 5B pseudogene 1)
- CTNNBL1 (catenin beta like 1)
- ONECUT2 (one cut homeobox 2)
- CHKB (choline kinase beta)
- CYP26A1 (cytochrome P450 family 26 subfamily A member 1)
- TMEM51 (transmembrane protein 51)
- ELMO3 (engulfment and cell motility 3)
- RRP9 (ribosomal RNA processing 9, U3 small nucleolar RNA binding protein)
- MMP15 (matrix metallopeptidase 15)
- HSPA1L (heat shock protein family A (Hsp70) member 1 like)
- PIGZ (phosphatidylinositol glycan anchor biosynthesis class Z (Gwada blood group))
- IFI6 (interferon alpha inducible protein 6)
- MACF1 (microtubule actin crosslinking factor 1)
- ZNF329 (zinc finger protein 329)
- PROCR (protein C receptor)
- NDUFAF5 (NADH:ubiquinone oxidoreductase complex assembly factor 5)
- TFAP4 (transcription factor AP-4)
- RNF39 (ring finger protein 39)
- B3GALT4 (beta-1,3-galactosyltransferase 4)
- PRODH (proline dehydrogenase 1)
- MCTP1 (multiple C2 and transmembrane domain containing 1)
- UPK3B (uroplakin 3B)
- PCSK7 (proprotein convertase subtilisin/kexin type 7)
- MRNIP (MRN complex interacting protein)
- CDC25A (cell division cycle 25A)
- CYP17A1 (cytochrome P450 family 17 subfamily A member 1)
- ZNF136 (zinc finger protein 136)
- BAP1 (BRCA1 associated deubiquitinase 1)
- TUBA3C (tubulin alpha 3c)
- ARHGEF10L (Rho guanine nucleotide exchange factor 10 like)
- CST6 (cystatin E/M)
- ALKBH4 (alkB homolog 4, lysine demethylase)
- SOWAHC (sosondowah ankyrin repeat domain family member C)
- DNMT3A (DNA methyltransferase 3 alpha)
- LRRC20 (leucine rich repeat containing 20)
- LRFN3 (leucine rich repeat and fibronectin type III domain containing 3)
- GCNT1 (glucosaminyl (N-acetyl) transferase 1)
- SLC47A1 (solute carrier family 47 member 1)
- NPTX1 (neuronal pentraxin 1)
- HOXC13 (homeobox C13)
- NT5E (5'-nucleotidase ecto)
- SIX1 (SIX homeobox 1)
- TIMM22 (translocase of inner mitochondrial membrane 22)
- MRM1 (mitochondrial rRNA methyltransferase 1)
- ITPKB (inositol-trisphosphate 3-kinase B)
- DNAJB2 (DnaJ heat shock protein family (Hsp40) member B2)
- RABL6 (RAB, member RAS oncogene family like 6)
- IFI27 (interferon alpha inducible protein 27)
- ZNF304 (zinc finger protein 304)
- CTDP1 (CTD phosphatase 1)
- H2AC16 (H2A clustered histone 16)
- WDR62 (WD repeat domain 62)
- ZNF747 (zinc finger protein 747)
- RPL13P5 (ribosomal protein L13 pseudogene 5)
- SLC35C1 (solute carrier family 35 member C1)
- OAS3 (2'-5'-oligoadenylate synthetase 3)
- IRAK4 (interleukin 1 receptor associated kinase 4)
- CABYR (calcium binding tyrosine phosphorylation regulated)
- SPRY2 (sprouty RTK signaling antagonist 2)
- ZC3H3 (zinc finger CCCH-type containing 3)
- ITGA10 (integrin subunit alpha 10)
- TRIM21 (tripartite motif containing 21)
- XYLT2 (xylosyltransferase 2)
- ZNF14 (zinc finger protein 14)
- FAM50B (family with sequence similarity 50 member B)
- IFNAR1 (interferon alpha and beta receptor subunit 1)
